ZJ 43
Homo sapiens, Harmonizome dataset DeepCoverMOA Drug Mechanisms of Action

Link: https://pubchem.ncbi.nlm.nih.gov/compound/11722553
Set type: drug perturbation
Association: gene-small molecule associations by differential expression of gene following small molecule perturbation
Measurement: protein expression by mass spectrometry

High expression (96):
- CNTRL (centriolin)
- CCDC97 (coiled-coil domain containing 97)
- PTMA (prothymosin alpha)
- WTAP (WT1 associated protein)
- TRIM7 (tripartite motif containing 7)
- TWSG1 (twisted gastrulation BMP signaling modulator 1)
- CDA (cytidine deaminase)
- KLHL23 (kelch like family member 23)
- SRD5A3 (steroid 5 alpha-reductase 3)
- GTSF1 (gametocyte specific factor 1)
- PPP1R2B (PPP1R2 family member B)
- RNF126 (ring finger protein 126)
- FUBP1 (far upstream element binding protein 1)
- BLOC1S3 (biogenesis of lysosomal organelles complex 1 subunit 3)
- ZNF384 (zinc finger protein 384)
- ZNF428 (zinc finger protein 428)
- SYAP1 (synapse associated protein 1)
- FKBP1A (FKBP prolyl isomerase 1A)
- STMN1 (stathmin 1)
- TGFB1I1 (transforming growth factor beta 1 induced transcript 1)
- CLNS1A (chloride nucleotide-sensitive channel 1A)
- MTERF2 (mitochondrial transcription termination factor 2)
- NOS1 (nitric oxide synthase 1)
- SLC22A5 (solute carrier family 22 member 5)
- CALU (calumenin)
- RCN1 (reticulocalbin 1)
- GCSH (glycine cleavage system protein H)
- RPS27A (ribosomal protein S27a)
- TPM3 (tropomyosin 3)
- SUPT4H1 (SPT4 homolog, DSIF elongation factor subunit)
- TTC1 (tetratricopeptide repeat domain 1)
- YAE1 (YAE1 maturation factor of ABCE1)
- LIN7A (lin-7 cell polarity scaffold A)
- IKBKG (inhibitor of nuclear factor kappa B kinase regulatory subunit gamma)
- RNF135 (ring finger protein 135)
- ANTXR1 (ANTXR cell adhesion molecule 1)
- TANK (TRAF family member associated NFKB activator)
- VIM (vimentin)
- TPM4 (tropomyosin 4)
- RCHY1 (ring finger and CHY zinc finger domain containing 1)
- BSDC1 (BSD domain containing 1)
- RNF115 (ring finger protein 115)
- UBE2R2 (ubiquitin conjugating enzyme E2 R2)
- PIGW (phosphatidylinositol glycan anchor biosynthesis class W)
- R3HDM4 (R3H domain containing 4)
- FAM89A (family with sequence similarity 89 member A)
- RCN2 (reticulocalbin 2)
- DOLK (dolichol kinase)
- TFAP4 (transcription factor AP-4)
- CD2BP2 (CD2 cytoplasmic tail binding protein 2)
- SOD1 (superoxide dismutase 1)
- CDC34 (cell division cycle 34, ubiquitin conjugating enzyme)
- DERPC (DERPC proline and glycine rich nuclear protein)
- USP48 (ubiquitin specific peptidase 48)
- FAM177A1 (family with sequence similarity 177 member A1)
- UBAP1 (ubiquitin associated protein 1)
- MED4 (mediator complex subunit 4)
- EEF1A1 (eukaryotic translation elongation factor 1 alpha 1)
- WNT10B (Wnt family member 10B)
- ANP32A (acidic nuclear phosphoprotein 32 family member A)
- FAM219B (family with sequence similarity 219 member B)
- OSTF1 (osteoclast stimulating factor 1)
- BLOC1S5 (biogenesis of lysosomal organelles complex 1 subunit 5)
- NASP (nuclear autoantigenic sperm protein)
- FAM120C (family with sequence similarity 120 member C)
- CNPY2 (canopy FGF signaling regulator 2)
- PSME1 (proteasome activator subunit 1)
- ADGRE2 (adhesion G protein-coupled receptor E2)
- GINS4 (GINS complex subunit 4)
- APEX2 (apurinic/apyrimidinic endodeoxyribonuclease 2)
- TCF7L2 (transcription factor 7 like 2)
- TPM2 (tropomyosin 2)
- BORA (BORA aurora kinase A activator)
- CCDC91 (coiled-coil domain containing 91)
- CDC42EP2 (CDC42 effector protein 2)
- L1RE1
- FN1 (fibronectin 1)
- CARHSP1 (calcium regulated heat stable protein 1)
- EEF1B2 (eukaryotic translation elongation factor 1 beta 2)
- STC2 (stanniocalcin 2)
- PIP4P1 (phosphatidylinositol-4,5-bisphosphate 4-phosphatase 1)
- PABIR1 (PP2A Aalpha (PPP2R1A) and B55A (PPP2R2A) interacting phosphatase regulator 1)
- CASZ1 (castor zinc finger 1)
- SKA3 (spindle and kinetochore associated complex subunit 3)
- STMN2 (stathmin 2)
- HROB (homologous recombination factor with OB-fold)
- COPRS (coordinator of PRMT5 and differentiation stimulator)
- F10 (coagulation factor X)
- PCMT1 (protein-L-isoaspartate (D-aspartate) O-methyltransferase)
- METAP1D (methionyl aminopeptidase type 1D, mitochondrial)
- CCT6B (chaperonin containing TCP1 subunit 6B)
- MARCKS (myristoylated alanine rich protein kinase C substrate)
- CD58 (CD58 molecule)
- GNAZ (G protein subunit alpha z)
- KHSRP (KH-type splicing regulatory protein)
- C1orf52 (chromosome 1 open reading frame 52)

Low expression (100):
ACTBL2 CUBN MYH13 RBAK ZEB1 CD46 FAM117B ABCB4 NAP1L1 TTBK2 ABHD2 MED28 XTBD1 SLC35B1 RPL26 FAM241B ICOSLG TBC1D25 HSPH1 RXRA ADCK5 LYPLA2 RPE FHIT MTPN
MTPAP UBQLN1 CSGALNACT2 KCNAB2 PKHD1L1 TIMM8A RBKS MAGEA2 KCNN4 FXR1 PLEKHA7 USP19 DCBLD1 TBC1D32 MCFD2 NRBP2 BLOC1S2 TIMM10B MIEF1 TMEM160 RP9 COL14A1 AARS1 MAP2K5 SLC71A2
TOMM5 MIS12 DOHH ACTL8 AP1S3 BMERB1 POMP B3GNT3 COX6B1 SHFL SLC37A4 ATP8B2 PGLS TFAP2A TNFRSF21 SRI GID8 UBL3 MAST1 TRMT2B METTL26 MOCS2 VAMP8 MTHFR FXN
BID CCDC102A IER3IP1 DCTPP1 SLC41A3 TRMO CAMKMT BTBD9 GON7 LMF1 PLAUR TUB BNIP2 MYL6 INO80D DEAF1 TMEM237 TMEM184C IL17RA MID1IP1 EIF4EBP1 NME4 ONECUT2 LRFN3 KATNIP
